Gene list: Tetracycline (hydrochloride)_SHP-77
Species: Homo sapiens
Database: Harmonizome dataset Tahoe Therapeutics Tahoe 100M Perturbation Atlas
Description: Tetracycline (hydrochloride) perturbation in SHP-77 cell line (Tahoe Therapeutics)
Set type: drug perturbation
Association: gene-drug perturbation associations by differential expression of gene following drug perturbation
Measurement: gene expression by RNA-seq

Increased expression (100):
- PDE10A (phosphodiesterase 10A)
- TENM1 (teneurin transmembrane protein 1)
- ADARB2 (adenosine deaminase RNA specific B2 (inactive))
- CENPF (centromere protein F)
- GBE1 (1,4-alpha-glucan branching enzyme 1)
- KCND2 (potassium voltage-gated channel subfamily D member 2)
- HSP90AA1 (heat shock protein 90 alpha family class A member 1)
- PEG10 (paternally expressed 10)
- ENO1 (enolase 1)
- PDE4D (phosphodiesterase 4D)
- NCKAP5 (NCK associated protein 5)
- SMOC1 (SPARC related modular calcium binding 1)
- FAT1 (FAT atypical cadherin 1)
- RIT2 (Ras like without CAAX 2)
- CDH12 (cadherin 12)
- TOX (thymocyte selection associated high mobility group box)
- NALF1 (NALCN channel auxiliary factor 1)
- PCSK1 (proprotein convertase subtilisin/kexin type 1)
- SASH1 (SAM and SH3 domain containing 1)
- SGIP1 (SH3GL interacting endocytic adaptor 1)
- TOP2A (DNA topoisomerase II alpha)
- PDE4B (phosphodiesterase 4B)
- STAT1 (signal transducer and activator of transcription 1)
- NR3C1 (nuclear receptor subfamily 3 group C member 1)
- RAD51B (RAD51 paralog B)
- SLC7A2 (solute carrier family 7 member 2)
- NLGN1 (neuroligin 1)
- SPTBN1 (spectrin beta, non-erythrocytic 1)
- IRS2 (insulin receptor substrate 2)
- TCF7L2 (transcription factor 7 like 2)
- VGF (VGF nerve growth factor inducible)
- BCAS3 (BCAS3 microtubule associated cell migration factor)
- RIMS2 (regulating synaptic membrane exocytosis 2)
- CA8 (carbonic anhydrase 8 (inactive))
- PPARGC1A (PPARG coactivator 1 alpha)
- RUNX1T1 (RUNX1 partner transcriptional co-repressor 1)
- GRAMD4 (GRAM domain containing 4)
- FHIT (fragile histidine triad diadenosine triphosphatase)
- CHST11 (carbohydrate sulfotransferase 11)
- PTPN11 (protein tyrosine phosphatase non-receptor type 11)
- PLOD2 (procollagen-lysine,2-oxoglutarate 5-dioxygenase 2)
- ESRRG (estrogen related receptor gamma)
- HUWE1 (HECT, UBA and WWE domain containing E3 ubiquitin protein ligase 1)
- LSAMP (limbic system associated membrane protein)
- WWOX (WW domain containing oxidoreductase)
- GRIK1 (glutamate ionotropic receptor kainate type subunit 1)
- NKAIN2 (sodium/potassium transporting ATPase interacting 2)
- ASCL1 (achaete-scute family bHLH transcription factor 1)
- NRXN1 (neurexin 1)
- MTMR7 (myotubularin related protein 7)
- RALYL (RALY RNA binding protein like)
- MDGA2 (MAM domain containing glycosylphosphatidylinositol anchor 2)
- KCNH7 (potassium voltage-gated channel subfamily H member 7)
- MKI67 (marker of proliferation Ki-67)
- FGF14 (fibroblast growth factor 14)
- DENND1A (DENN domain containing 1A)
- HSP90AB1 (heat shock protein 90 alpha family class B member 1)
- SMC1A (structural maintenance of chromosomes 1A)
- COA1 (cytochrome c oxidase assembly factor 1)
- RPS7 (ribosomal protein S7)
- CADM1 (cell adhesion molecule 1)
- SMYD3 (SET and MYND domain containing 3)
- PBX3 (PBX homeobox 3)
- RNF19A (ring finger protein 19A, RBR E3 ubiquitin protein ligase)
- SMAD9 (SMAD family member 9)
- ROBO1 (roundabout guidance receptor 1)
- AOPEP (aminopeptidase O (putative))
- EFNA5 (ephrin A5)
- KCNMB3 (potassium calcium-activated channel subfamily M regulatory beta subunit 3)
- TBC1D5 (TBC1 domain family member 5)
- REV3L (REV3 like, DNA directed polymerase zeta catalytic subunit)
- HMGB2 (high mobility group box 2)
- PCBP3 (poly(rC) binding protein 3)
- FKBP9 (FKBP prolyl isomerase 9)
- ARHGAP26 (Rho GTPase activating protein 26)
- TMEM255B (transmembrane protein 255B)
- MACF1 (microtubule actin crosslinking factor 1)
- RPS3 (ribosomal protein S3)
- AP1S3 (adaptor related protein complex 1 subunit sigma 3)
- PRKDC (protein kinase, DNA-activated, catalytic subunit)
- FOXP2 (forkhead box P2)
- NYAP2 (neuronal tyrosine-phosphorylated phosphoinositide-3-kinase adaptor 2)
- SUMF1 (sulfatase modifying factor 1)
- ELL2 (elongation factor for RNA polymerase II 2)
- SLCO3A1 (solute carrier organic anion transporter family member 3A1)
- KANTR (KANTR integral membrane protein)
- SNAP25 (synaptosome associated protein 25)
- GPRIN3 (GPRIN family member 3)
- PCCA (propionyl-CoA carboxylase subunit alpha)
- AGBL4 (AGBL carboxypeptidase 4)
- DST (dystonin)
- UBE2QL1 (ubiquitin conjugating enzyme E2 QL1)
- IMMP2L (inner mitochondrial membrane peptidase subunit 2)
- LMNB1 (lamin B1)
- ASPH (aspartate beta-hydroxylase)
- MBNL2 (muscleblind like splicing regulator 2)
- IGF1R (insulin like growth factor 1 receptor)
- CNKSR3 (CNKSR family member 3)
- PCLO (piccolo presynaptic cytomatrix protein)
- POU6F2 (POU class 6 homeobox 2)

Decreased expression (100):
PTMA, GAPDH, CALCA, ACTG1, NDRG1, RPL8, PABPC1, HSP90B1, HSPA5, STC1, RPS21, EGR1, TMSB4X, RPS6, NCOR1, S100A9, EIF4A1, PKM, MCL1, FOS, KTN1, UBB, RBM25, SEZ6L2, MKLN1,
RSRC2, FTL, TAX1BP1, ASH1L, TAF1D, NOP58, EIF1, LOC112694756, RPS23, RPL26, IARS1, DNAJC1, RPL35A, RPL37A, MAP1B, RPS8, NAP1L1, RPL32, RPL5, RPS15, RPS11, HNRNPU, RPS19, TPD52, TPT1,
RICTOR, PPP2R2A, NIPBL, CHCHD2, ARID4B, RSL1D1, RPL34, DEK, WAC, MT2A, NR4A1, PTK2, RPL11, BCL2, IGFBP2, ATP5F1B, UBC, RPL38, SCG2, MARCHF6, GNAS, SOX4, ARIH1, RPS6KC1, TRIO,
TTC19, G2E3, RPL30, ROCK2, NRG1, TMSB10, CHGA, ERRFI1, PSME4, UGGT2, WDR45B, STXBP5L, RPLP1, CELF1, EMSY, RPL7, KPNB1, PDIA6, RSF1, CCNI, JUN, KCTD9, RPL7A, NPR2, TNRC6B
